Organism: Homo sapiens
Source: Enrichr library RNAseq Automatic GEO Signatures Human
Set type: genes differentially expressed between conditions of a GEO RNA-seq study

Up-regulated or higher (250):
ABCB6, AC002310.11, AC007318.5, AC009060.1, AC108463.2, ACSBG1, ACTR3B, ACY3, ADD2, AGRN, ALDH3B1, AMMECR1, ANK1, ANKRD18B, ANKRD26, ANO7, ANO9, ARPC4-TTLL3, ASIC4, ATG10, BCL2L2-PABPN1, BIRC7, BLNK, BLOC1S5-TXNDC5, BLVRB,
BMP2K, C2CD2, CA1, CAPN5, CCR7, CD2, CD36, CFAP210, CFAP53, CLCN4, CLEC1A, CLEC4A, CNKSR3, COL23A1, COL5A1, COL6A5, COQ3, CPNE3, CR1, CTAGE8, CTD-2006C1.13, CTD-2319I12.10, CTD-3105H18.16, CUEDC1, CX3CR1,
CXADR, CYP7B1, DCANP1, DLK1, DNM1, DUSP16, DUSP2, EIF5AP2, ENPP4, EPB42, EPHB2, EPOR, EPX, ERMAP, ESPN, FAM133CP, FAM184A, FAM184B, FAM86C1P, FBLN2, FDPS, FGFR3, FHDC1, FN3K, FO538757.1,
FZD3, FZD4, GABRB3, GARRE1, GAS6, GCFC2, GCNT1, GDPD1, GGT5, GPAT3, H3P6, HBD, HBG2, HERC2P2, HERC2P9, HLA-DOB, HLA-DQA2, HLA-DQB1, IGFBP5, IL13, IL15, IL21R, IL7, ILDR2, INO80B,
IQSEC3, ITGB3, ITGB7, JAML, KALRN, KCNH2, KCNK10, KEL, KIAA0513, KRT13, LDB1, LGALS12, LGALS2, LGMN, LIN28B, LMO2, LONRF2, LPAR2, LTB, LTBP1, LTBP4, LY75-CD302, MAGEB10, MBOAT2, MDN1,
MPIG6B, MPP3, MPP7, MTSS1, MUC1, MYL4, MYOM3, NFATC4, NFIB, NMNAT3, NPHP1, NPIPA8, OPRM1, OSBP2, OSBPL6, PADI2, PADI4, PBK, PDXDC1, PFKM, PHKA1, PHLPP2, PIEZO2, PIGR, PKIB,
PKLR, PLA2G4E, PLA2G6, PLCXD1, PLPP1, PLPP2, PLS1, PLXNC1, PNPLA3, POLR2J2, PPARD, PPBP, PPM1J, PRADC1P1, PRG2, PRR13P5, PSMC1P1, PSTPIP1, PTCD2, QSOX2, RAB3IL1, RADX, RARG, RASAL1, RBM41,
REXO1L1P, RFESD, RGL1, RHAG, RHBDF2, RIMS3, ROCK1P1, RP11-1012A1.4, RP11-1212A22.4, RP11-159D12.5, RP11-386I23.1, RP11-426L16.10, RP11-432B6.3, RP11-6B6.3, RP11-872D17.8, RSPH10B2, S100B, SACK1F, SCN9A, SCNN1D, SCX, SECTM1, SHLD2P1, SKP1P1, SLA,
SLC11A1, SLC16A10, SLC16A14, SLC22A23, SLC2A14, SLC2A3P1, SLC38A5, SLC38A6, SLC4A3, SLC9A2, SMG1P1, SOX6, SPECC1, SPNS3, SPON2, SPTA1, SPX, SRGAP2D, ST8SIA6, TAF4B, TBPL2, TCN2, TFR2, TFRC, TGFB3,
THBS1, TMED7-TICAM2, TMEM63C, TMEM8B, TNF, TPM1, TRAP1, TRIM2, TRIM6, TRIP6, TTC27, TTLL4, TYMP, UNC5B, UPK3A, UROD, USP45, VRK2, WNT5B, XK, ZBTB9, ZFPM1, ZFYVE28, ZNF467, ZNF90P1

Down-regulated or lower (250):
ABCA6, ABCA9, ABHD17C, ACSM3, ADAM8, AGAP1, AL928654.7, AMIGO2, ANGPT2, ANTXR2, APBB1, APOC4-APOC2, AR, ARAP3, ARHGEF3, ARHGEF6, ARID5B, ARL6IP5, ASCL2, ATP5MG, ATP8A2, ATP9A, AVPR1B, BACH2, BAIAP3,
BEGAIN, BMERB1, BSDC1, BST2, BTG1, CA8, CALN1, CCDC102B, CCDC71L, CCNG2, CCR3, CD244, CD276, CD44, CD52, CD82, CD99, CDCP1, CDYL2, CEBPB, CFD, CH25H, CHD7, CHDH, CLEC2B,
COBLL1, COLQ, CPNE2, CTD-3214H19.16, CXCR4, CYB561, DACH1, DAD1, DBI, DEPP1, DNAH8, DUSP6, DYNLL1, DYNLT5, ECM1, EEIG1, ENOX1, ERN1, EVI2A, FAM171A1, FAM171B, FAM43A, FBLN5, FCER1A, FCMR,
FGD5, FGFR2, FHAD1, FOSL2, GAPT, GBP2, GBP4, GBP5, GIMAP6, GIMAP7, GMFG, GNAI1, GNG10, GNG11, GRAP, GRB14, HCST, HGF, HHEX, HLA-E, HMCN1, HPGDS, HSD3B7, IDS, IER3,
IL16, IL2RA, IL32, IL6ST, INHBA, IRS2, ISY1-RAB43, ITGA9, ITGB5, ITGB8, ITK, ITM2B, ITPK1, KCNMB4, KDR, KIAA0040, KLF12, LFNG, LGALS1, LILRA1, LILRA2, LIMD2, LRATD2, LYZ, MAF,
MAGI1, MAL, MARCKSL1, MCF2L, MEIS2, MFGE8, MICOS10, MLLT3, MME, MMP15, MMP2, MMP28, MPG, MTURN, NBPF6, NEO1, NEURL1B, NOG, NOTCH1, NPR3, NRIP1, OST4, OSTF1, PALLD, PBX1,
PDE4B, PDGFC, PDLIM5, PLAT, PLEKHN1, PLPP4, PLXNA4, PLXNB1, PLXNB3, POMP, POU4F1, PPFIA4, PPP1R16B, PRDM8, PROM1, PRR5L, PRRG3, PTAFR, PTGDR2, PXDN, RAB32, RAI14, RAMP1, RASGEF1C, RCSD1,
RFLNB, RGS20, RHEX, RHOB, RHOBTB1, RHOH, RP11-365H23.1, RP11-468E2.2, RP11-61L23.2, RPL23AP49, RPL36A-HNRNPH2, RPL3P4, RUMY3, S100A10, S100A11, S1PR1, SAMD14, SELL, SERPING1, SETBP1, SH3BGRL3, SLC2A5, SLC35E1, SLC40A1, SLC8A3,
SLCO3A1, SLCO5A1, SLITRK4, SMIM24, SMPD1, SNRK, SOCS1, SOCS2, SORL1, SOX13, SOX4, SPINT1, SPRY4, ST8SIA4, STK26, STMP1, SULT4A1, SYTL4, TANC1, TCAF2, TIAM1, TIE1, TIMM29, TIMP1, TLNRD1,
TM4SF1, TMEM163, TMEM204, TMEM26, TMEM51, TNFSF11, TNS1, TPSAB1, TPSD1, TRBC2, TRGC1, TRPM6, TSPAN6, TTC39C, TWIST1, TXNDC17, UPP1, UQCRQ, UST, VKORC1, VNN3P, WWTR1, XBP1, ZNF254, ZNF521

Set: Foxo1 Oncogenic Mediator Aml1-Eto GSE81084 1
Study: GSE81084
